# Helicobacter pylori_mouse_gastric epithelial progenitor (mGEP) cell_GDS3346_microbe:71

Organism: Mus musculus
Source: Enrichr library Microbe Perturbations from GEO
Set type: genes differentially expressed after infection
Resource: http://www.ncbi.nlm.nih.gov/geo/

Up-regulated or higher (210):
Zfas1, 2410006H16Rik, Coxfa4l3, Aftph, Akr1b1, Aldoa, Apol9b, Atf4, Atp6v0c, AY036118, B2m, Basp1, Bhlhe40, Bnip3, Bst2, C1qbp, Casp4, Ccl2, Ccl20, Ccl5, Ccl7, Ccn2, Ccnl1, Cd274, Cd47,
Cd74, Cebpb, Cfl1, Clic4, Cmpk2, Crct1, Csf1, Cstb, Ctps1, Cxcl1, Cxcl10, Cyp1b1, Daxx, Dtx3l, Dusp1, Eif1, Eno1b, Erdr1x, Ero1a, Fam162a, Gadd45b, Gar1, Gas5, Gbp10, Gbp2,
Gbp3, Rps18-ps6, Gm10268, Gm16374, Gm16409, Ubb-ps, Gm19579, Gm20559, Gm7592, Gm8225, Gm9790, Gng5, Grn, Gtpbp2, Gvin1, H2-K1, H2-L, H2-Q6, H2-Q7, H2-T23, H2-T22, H3f3b, Helz2, Hmga1b, Hmox1,
Ier3, Ifi203, Ifi204, Ifi35, Ifi44, Ifi47, Ifih1, Ifit1, Ifit2, Ifit3, Ifitm3, Igtp, Iigp1, Il6, Irf1, Irf7, Irgm1, Isg15, Isg20, Jun, Klf4, Lars1, Ldha, Lgals3, Lgals3bp,
Lgals9, LOC630855, Ly6e, Maff, Mafk, Malat1, Map2k1, Mif, Ifi211, Mndal, Mt1, Mt2, Mx1, Mx2, Mybbp1a, Myc, Naa20, Nars1, Ndrg1, Nfkbia, Nlrc5, Npc2, Nupr1, Oas1a, Oas2,
Oasl1, Oasl2, Parp10, Parp14, Parp9, Pgam1, Pgk1, Phf11d, Gpi1, Pim1, Pim3, Pkm, Plk2, Pnp, Pnp2, Polr2g, Ppp1r15a, Psmb10, Pttg1, Ptx3, Rassf1, Rhoc, Rigi, Rnd1, Rnf126,
Rnf213, Rnps1, Rpl10a, Rpl13, Rpl13a, Rpl18a, Rpl23, Rpl26, Rpl28, Rpl34, Rpl35, Rpl35a, Rpl38, Rplp1, Rps16-ps2, Rps18, Rps23, Rps27a, Rps27rt, Rps28, Rpsa, Rsad2, Rtp4, Saa3, Samd9l,
Sap30, Sars1, Sdc4, Selenow, Serpine1, Slc2a1, Slc3a2, Slfn2, Slfn8, Snhg1, Snhg12, Snhg6, Snhg8, Sqstm1, Tapbp, Tars1, Tceal9, Tcirg1, Tdg, Tgtp1, Timp1, Tiparp, Tnfaip3, Tor1aip2, Tpt1,
Trib3, Trim25, Trim30a, Uba52, Ubc, Usp18, Vcam1, Vnn1, Xdh, Xist

Down-regulated or lower (390):
1200016E24RIK, Arln, 2310022B05Rik, Acot7, Acta2, Actg1, Actn1, Actn4, Actr2, Adamts5, Akap12, Akr1a1, Aldh1a1, Amotl2, Anapc5, Anxa2, Anxa3, Anxa5, Anxa8, Ap2m1, Ap3s1, App, Aprt, Arhgdia, Arhgdib,
Arpc1b, Arpc2, Arpc3, Asf1b, Ass1, Atf5, Atp1b1, Atp5f1a, Atp5f1b, Atp5mc3, Atp5me, Atp5mf, Atp5pd, Atp5pf, Atp5po, B4galt1, Bgn, Bicc1, Birc5, Calm1, Calm2, Calr, Calu, Capn2, Capns1,
Capzb, Cav1, Cavin2, Cbfb, Ccdc80, Ccnd1, Ccng1, Cct2, Cct5, Cd151, Cd248, Cd34, Cd81, Cd9, Cd99, Cdc20, Cdc42, Cdc42ep3, Cdk1, Cdkn1a, Cdo1, Chchd2, Ckap2, Ckap4, Cnih1,
Cnn2, Cnn3, Col1a1, Col1a2, Col3a1, Col4a1, Col4a2, Col6a1, Cope, Cox4i1, Cox5a, Cox6a1, Cox6c, Cox7a2, Coxfa4, Cpe, Crip1, Crip2, Crtap, Cs, Csnk2b, Csrp1, Cst3, Ctbp1, Ctnna1,
Ctnnb1, Ctsd, Ctxn1, Cyb5a, Cyb5r3, Cyba, Dap, Ddah2, Ddb1, Dnajc9, Dstn, Dynll1, Dynlt1a, Ecm1, Eef1b2, Eef1g, Eef2, Efemp1, Ei24, Eif3d, Eif3f, Emp3, Ephx1, Erh, Etfb,
Ezr, Fat1, Fau, Fbln2, Fhl1, Fkbp10, Flna, Flot2, Fn1, Fscn1, Fstl1, Fth1, Gabarap, Gapdh, Gars1, Gas1, Gask1b, Glis2, Gltp, Glud1, Sap18b, Gm10269, Gm12191, Gm12508, H3f5,
Gm13430, GM19420, Gm4076, Gm5526, Gm6402, Gm6788, Gm7334, Gnai2, Gnb1, Gnb2, Golm1, Gpm6a, Gpx1, Gpx4, Gstp1, H1f0, H2az1, H3f3a, Hacd4, Hint1, H2ac23, Hmgn1, Hmgn2-ps1, Hsp90ab1, Hsp90b1,
Hspa8, Hspb1, Hspg2, Id1, Id3, Ifi27, Ifi30, Igfbp6, Il2, Ilk, Jup, Kctd10, Kdelr2, Klf2, Kpna2, Krt14, Krt18, Krt19, Krt7, Krt8, Laptm4a, Lbh, Lgals1, LHFP, Lmna,
LOC100044627, LOC100504949, Lox, Loxl1, Lrrc59, Lxn, Maged1, Manf, Map7d1, Mcam, Mdh2, Mgll, Mgp, Mid1ip1, Mknk2, Mlf2, Mmp2, Morf4l2, Mrfap1, Msln, Msn, Mtch1, Mxra8, Myadm, Myh10,
Myh9, Myl12b, Myl6, Myl9, Myo1c, Myrf, Naa38, Naca, Ndufa1, Ndufa13, Ndufb11, Ndufb4, Nedd4, Nherf1, Niban2, Nkain4, Nme2, Nptn, Nsfl1c, Nxn, Oat, Oaz1, Oaz1-ps, Olfml2b, P3h4,
P4hb, Pcbp1, Pcna, Pcolce, Pdia3, Pdpn, Pfn1, Phlda3, Phldb2, Plp2, Pmp22, Polr2l, Ppia, Ppib, Ppp1ca, Prnp, Prss23, Psap, Psma4, Psmb2, Psmb4, Psmb5, Psmb7, Psmc3, Psmd8,
Ptgis, Ptms, Ptp4a2, Rac1, Rack1, Ranbp1, Rbm3, Rexo2, Rgs10, Rhob, Rnase4, Rpa1, Rpl10, Rpl11, Rpl14-ps1, Rpl17, Rpl19, Rpl21, Rpl23a, Rpl27a, Rpl36a, Rpl36al, Rpl37a, Rpl39-ps1, Rpl4,
Rpl6, Rpl7, Rpl8, Rplp0, Rplp2, Rpn2, Rps12, Rps15, Rps19, Rps2, Rps21, Rps25, Rps27l, Rps3a1, Rps4x, Rps8, Rrm2, S100a10, S100a11, S100a4, S100a6, Scarb2, Scd2, Sdhb, Sec31a,
Selenom, Septin2, Serpinh1, Set, Sh3bgrl3, Sh3glb2, Slc25a3, Slc25a4, Slc25a5, Smdt1, Snrpd2, Sod3, Sparc, Spcs3, Sptan1, Srsf5, Srsf9, Ssr3, Stmn1, Sumo2, Tagln, Tbcb, Tcp1, Tecr, Tfdp1,
Tgfb1i1, Timp2, Timp3, Tinagl1, Tk1, Tle5, Tm4sf1, Tmed2, Tmem151a, Tmem98, Tmsb4x, Tns3, Tpm1, Tpm2, Tpm3, Tpm4, Trf, Tuba1a, Tuba1b, Tubb5, Tubb6, Txndc5, Ube2c, Ugt1a10, Upk1b,
Upk3b, Uqcrc1, Vcl, Vcp, Vdac1, Vdac3, Vim, Vkorc1, Wdr1, Xpnpep1, Ywhae, Ywhah, Ywhaq, Zfpm1, Zyx

Study: GDS3346
